Organism: Homo sapiens
Source: Harmonizome dataset LINCS L1000 CMAP Chemical Perturbation Consensus Signatures
Set type: small molecule perturbation
Association: gene-small molecule associations by differential expression of gene following small molecule perturbation
Measurement: gene expression by L1000 assay

Increased expression (213):
PLTP, NOP14, MSRA, LETM1, ERGIC3, BUD23, PDLIM1, ATP5MF, RPP30, COMMD4, NDUFA3, CIDEC, MTCH2, SLC5A2, BMP8A, PLA2G10, DGCR5, POP7, DCP1A, ADGRA3, LITAF, PPP2R2D, TPSAB1, SLC25A37, LAGE3,
GPD1, ATP5MG, SPAG11B, PPM1H, ELOB, DGUOK, GPN2, RIPK1, SNRPD2, CA8, RHOF, SLC12A3, H2AC8, PRDX6, ANKRD40, SLC22A6, DHDDS, ENDOG, PRELID3A, MIR124-1HG, AKIRIN1, CHRDL1, ELP5, LSM3, GLRX2,
PPIH, CISD1, TEX10, FCGRT, PPM1D, IL5RA, UQCRH, MED27, CHCHD3, STK32B, TYRP1, FGF1, NPHS2, HBQ1, TFG, DIO2, DYNLL1, LIAS, MUC5AC, AIMP2, SLC35E3, RPL3L, CPLX2, SAP30BP, RTL8C,
TP53TG1, TZMP1, NCK2, REPS1, HOXA1, RUVBL2, KIR2DS4, MRPL36, HDDC2, ACKR1, SLC66A2, GUF1, BCL2L11, ZNF592, AURKAIP1, NECAB2, PIAS2, USP2, HK1, EPM2A, UBXN1, PTH1R, DUSP13B, SNCA, KCNAB3,
COX5A, DHRS7B, DEF8, MT1F, CLDN15, RASA4, AVPI1, TCFL5, USP46, P2RY14, PGD, SSUH2, STK24, NFE2L2, KCMF1, CPA3, DSN1, NDUFB8, GTPBP8, CHEK2, SF3B5, TMX2, PRELP, CHAD, HOMER2,
EIF2B4, CTRB2, RXYLT1, NDUFS3, NHLH1, RASL11B, ABHD14A, ADIPOQ, ASMT, GRM1, TCTN3, RHAG, S100P, DECR2, KLF1, TXNL4A, BIN1, MYO5C, GCHFR, NPY1R, ARPC5L, CCL17, PGCKA1, ATP5F1E, TLE6,
ALX1, CEBPD, ARSB, CHKA, CALU, PPP2R5D, TSPAN1, ZNF711, SLC25A38, DDN, PHYHIP, HOXA11, TCN1, GBX1, GSTM5, TRAPPC2L, FSTL4, ANXA3, UTP11, ZIC1, FHL3, DKK1, PIP5K1B, ADRA2A, PRKCZ,
GPX3, SLC10A3, SLC19A1, GPATCH3, LONRF3, TWNK, SLC2A8, PHB2, PUDP, MAPRE1, DPP8, NOP10, TRMT2B, XPNPEP2, CA4, GLB1, CAPN3, GPN1, CAPN9, XYLB, AQP2, DPT, NDUFS7, AJAP1, KCNIP2,
PDX1, TMEM258, CHRNB1, RAD51C, PNLIPRP1, SLC25A14, FIRRM, NPHS1, CDKAL1, SKI, ING3, CAMP, AQP7

Decreased expression (218):
GSTZ1, COL1A2, TOP2A, SYPL1, ZNF146, XPO1, TRIM22, EIF4G2, TDO2, ACAP2, SLCO1B3, HNRNPH3, API5, COL3A1, LMNB1, ACTL6A, PRKCI, LAMA4, AVL9, UBXN4, ERBB3, PPFIBP1, EIF4A2, DOCK10, MED1,
ARSJ, PCYOX1L, ITPR2, ADH1A, FOXI1, MEG3, PRKAR1A, SORL1, CYP1A2, NBR1, COL6A3, CAMSAP2, GSTA4, HNRNPA2B1, EPHB3, LAMP3, LRRC8D, PAPSS2, RHBDF2, PLXNB2, PGRMC1, DDX60, SUGP2, SYBU, KLK10,
GJA1, CBX1, HNRNPH1, SH3BP4, AKR1C4, ARHGEF1, GRAMD2B, RHBG, SUSD4, ASTN2, CNTRL, NR4A2, IL36G, TMED10, CPNE3, AKAP11, CCDC198, SLC1A1, COL7A1, KLK8, CD81, PBX3, ZNF23, CLEC4M, COL4A1,
CD44, SMC3, LRRC31, PON1, TASOR, CAPZA1, WNT5A, IL23A, FAM30A, ANGPT2, ARFIP1, CYP2D7, CRNKL1, PANX1, CNPY3, MICALL2, SELL, ZDHHC8BP, INHBB, IFI16, HTATSF1, CBX5, ZSCAN31, ATP10D, SLCO1B1,
SRD5A1, GOLGA5, CC2D1A, PRSS12, NUPR1, RIMBP2, ZNF432, SP100, DIAPH2, SIRT4, SCPEP1, TNK2, MAP3K5, EIF4G1, ALDH3B2, ADCY7, ITGB8, DHX9, PLAAT4, PTPN13, LOC730101, SUCLA2, ITSN2, ZNF217, VWA1,
CFB, GNPAT, TCF20, CYP3A7, DNAJC13, CLCA2, PRODH, ZNF395, GABRE, BCHE, H2BC5, ZFR, YEATS2, SUN1, GOLGA2P5, FAM163A, CLK2, CDH13, XAF1, ATP13A3, MGST2, ATRN, CD93, RHOT1, RBM26,
MEST, OSBPL3, AGTR1, IGSF3, C6orf62, SLC39A2, POPDC3, GBP2, PRMT2IP, REEP1, RBCK1, BAAT, UNC5C, RAP1A, LRRFIP1, MLEC, NOTCH1, PIP, SNX13, FETUB, AGFG2, LAT2, LARP4, ZFP36, PSMB8,
COPB2, APCS, PKNOX2, TLN1, TMEM74B, ENGASE, ADAM23, RGS17, DAG1, BCL6, CLIP2, ZNF451, SEL1L, GNG12, RAD21, CELSR1, MCCC1, AADAC, CER1, FBXL5, NPR2, CCDC47, PANK3, OVOL2, ARL4D,
SLCO3A1, ATG10, ATP2C1, WLS, SLC38A2, C2, FOXL2, PRRC2A, CDH11, ITGB7, CEPT1, IL13RA2, SRP9, CLEC4E, PLA2G3, LTB4R, MYO9B, TBCB

Set: BRD-K44803159
